AE-65-LV28_10uM
Homo sapiens, Harmonizome dataset NIBR DRUG-seq U2OS MoA Box Gene Expression Profiles

Dose=10uM, Ketotifen (Novartis, 3827)

Link: https://pubchem.ncbi.nlm.nih.gov/compound/3827
Set type: drug perturbation
Association: gene-drug perturbation associations by differential expression of gene following drug perturbation
Measurement: gene expression by RNA-seq

Decreased expression (1):
ZNF740
